Organism: Homo sapiens
Source: Harmonizome dataset LINCS L1000 CMAP CRISPR Knockout Consensus Signatures
Set type: gene perturbation
Association: gene-gene associations by differential expression of gene A following perturbation of gene B
Measurement: gene expression by L1000 assay

Increased expression (250):
CXCL12, FABP7, RGS4, TLR4, BEX1, SNCA, POSTN, MEN1, CLTB, PADI2, EIF5A, SNAP25, CA2, WDR7, FAIM, DIRAS3, PITX3, STMN2, PEG3, FOXG1, AK5, DHRS2, TNIP1, UGT2B28, ZIC1,
MAL, MVP, NEFM, SERPINA3, LTF, SLC4A4, IFRD2, S100A7, DNAJA3, COG7, TFF1, EIF4EBP1, EMX2, APOBEC3B, TMED9, IL17RB, TP53, CNR1, ERAP2, EIF2S3, SORBS3, MBOAT7, ADGRE5, NRN1, SYT1,
ALDOA, COL11A1, PAFAH1B3, ILK, L1CAM, SSR3, CASP2, GUCY2C, ASCL1, PMP2, AKAP12, RFC2, ETFB, DMD, MYBPC1, PLPPR4, SLC2A5, CLDN8, CEMIP, GAP43, NTRK2, GABRP, ADD3, PRKACA, ARID4A,
MT1H, DLK1, SV2A, TIMM22, VSNL1, TAGLN3, GPI, TMEM158, PIK3CB, ADGRE1, PRMT1, CDK14, NDRG4, AHNAK, GATM, ANXA6, CREB3L1, ZNF365, PLP1, CRABP1, CEACAM1, LRRC17, THBS2, CD74, TNC,
ZYX, DOK5, TARBP1, SIRT3, CDH2, MT3, ACTN1, ATP6V1H, MAB21L2, CDH1, BAX, ADAM19, DDX11, OXTR, MYBL2, POLR2I, SLC7A1, PLAUR, MT1HL1, SPRR3, UCHL1, WDR1, PNMA2, NRCAM, ZNF91,
PPBP, SPRED2, PTPRN2, B2M, GRIA1, COL6A3, BMP7, SCGB2A1, ARPP19, NT5DC2, USP13, LOX, UMOD, WASHC4, TIMM17B, NPM1, MBD2, SV2B, SFRP1, AP2M1, GNAO1, GLIPR1, DBN1, HMGB2, MARCKS,
MEIS2, GPC3, COX4I1, MYL6B, AFG3L2, CFDP1, PIH1D1, MEG3, ANXA2P2, BAMBI, NAGPA, MMP12, TYRP1, IFITM3, TCEAL2, EDN3, APOA1, DAXX, CAPNS1, SLC1A1, SCD5, GYS1, STX10, HMBS, IGFBP5,
PRKAR2B, RNF128, FLNA, PITX1, HLA-B, PCSK1N, GRIA2, PARN, PRKAR2A, ZFHX4, MT2A, SMAGP, ZDHHC7, SCN3B, FKBP10, RIPOR2, DNAJC7, AP1S2, TRAF3IP2, H1-10, PI3, THBS1, SOX10, APLP1, KLHDC8A,
DCUN1D4, ASH2L, DNAJC6, ATP6V1A, HLA-DOB, PLCB1, MED22, ASXL2, CDH16, ELAVL4, NOL3, LDB2, FHL3, ARL6IP1, FAM171A1, AMPD2, BIRC5, ATP1B2, CDC20, SULT1B1, SIGLEC15, BCL11A, NHERF1, HSPB1, COL6A1,
RAB6B, HMGA1, LRRC8D, AKAP8, ADM, ADAT1, HSD11B2, NPIPB3, PDZK1, SALL1, RSL1D1, PRKCA, BFAR, F12, PAK3, AIM2, SELL, HTRA1, FLOT2, CLDN10, FAIM2, TWF2, CNN2, HIGD2A, COL1A2

Decreased expression (248):
SSBP2 AMIGO2 LSM5 MAT2A CEACAM6 HOPX STXBP2 CXCL11 APOD AGR2 CYP4B1 RNASE1 IFI27 MAP7 MX1 C1QB TPSAB1 OSR2 SPON2 PMP22 ADIRF PLAAT3 SERPINF1 ADGRF5 JCHAIN
G0S2 SCGB1A1 IFI44L WASL TSPAN13 CLEC3B CLEC2B AQP1 RRAGA IFI6 CD69 TOX3 COL4A5 S100P AMH CHRDL1 COL15A1 ARHGAP29 RIN2 RSAD2 ITM2A IRF7 CEBPA IFIT1 DEGS1
CTSH CXCL10 GZMA CCL20 CCL8 ISG15 C1QA KANK2 NKX3-1 PLTP AKR1C1 VPS72 SMAD7 NDNF FCER1G HPGD GPX3 TACSTD2 INTS6 NAT1 COL4A6 SELENBP1 FRZB SLC30A1 GNA11
SGMS1 LTBP2 SLC24A3 SCUBE2 CFB FOXF1 CAV1 SIK1 RNF19B SFN VWF PELO MFAP4 PLAAT4 CASP10 FBXO11 OAS3 RBL2 BMI1 AKR1C2 TYROBP ABCG1 STK26 GALC SPRY1
MFHAS1 CD55 ADO EZR CTSK CXCL13 RASL12 EPHX1 CCL19 KCNS3 TPST2 GATA6 VAMP8 CCN2 GNLY FASTKD3 TXNDC9 COMP CXCL9 SC5D PLA1A LPCAT1 MAOA TNFAIP8 SIKE1
TMEM106B TPD52 CRY1 AKR1C3 TOB1 TKTL1 ACKR3 SERPINE2 RBPMS SFTPB DYNLT1 IL13RA2 HSD11B1 COXFA4 FZD5 IGF1 GPX2 LUM MYO5C CNIH4 SMYD3 ALDH3A1 UPP1 SLC38A1 PTGIS
IRF9 SLC39A8 TCIM CCL13 KLK11 CFH ODC1 PTPN13 MTRR PROCR ACKR1 HERC6 WWC3 SLCO4A1 RSF1 RAD51AP1 MS4A6A ZBTB18 PIK3C2B AOC3 DKFZP586I1420 ADCY9 SYNM MYO1D DESI1
GPRC5A DCN FCGR2A CD163 EIF2AK3 NBPF10 TBX3 DDX60 CAMKK2 RHOB ADGRG6 PBX1 C4BPA HAUS3 ATP11B ANOS1 STAB1 RIT1 KMT5B RAPGEF5 ARL4A LGALS8 UTP18 FBLN2 YBX3
GEM EFNB2 RYBP PRKAR1A CCND1 CLU ARID4B HMGB3 PAEP DPT NKG7 MXRA7 DOCK9 MIOS RGCC COL14A1 SPTAN1 CILP PTGER4 DLG5 TUBB2A CLGN OGT ARHGEF12 PLPP1
PFDN4 GCLC PCNA EXPH5 TFAM AREG THAP12 JMJD1C VWA1 SERPINB9 ADGRG2 MED21 JARID2 PRF1 DUSP5 LUC7L3 CXCL1 NXN IL1R1 N4BP1 PRPF3 PAFAH1B1 TCF12

Set: ERG
v-ets avian erythroblastosis virus E26 oncogene homolog. This gene encodes a member of the erythroblast transformation-specific (ETS) family of transcriptions factors. All members of this family are key regulators of embryonic development, cell proliferation, differentiation, angiogenesis, inflammation, and apoptosis. The protein encoded by this gene is mainly expressed in the nucleus. It contains an ETS DNA-binding domain and a PNT (pointed) domain which is implicated in the self-association of chimeric oncoproteins. This protein is required for platelet adhesion to the subendothelium, inducing vascular cell remodeling. It also regulates hematopoesis, and the differentiation and maturation of megakaryocytic cells. This gene is involved in chromosomal translocations, resulting in different fusion gene products, such as TMPSSR2-ERG and NDRG1-ERG in prostate cancer, EWS-ERG in Ewing's sarcoma and FUS-ERG in acute myeloid leukemia. More than two dozens of transcript variants generated from combinatorial usage of three alternative promoters and multiple alternative splicing events have been reported, but the full-length nature of many of these variants has not been determined. [provided by RefSeq, Apr 2014] (NCBI Entrez Gene Database, 2078)
Link: https://ncbi.nlm.nih.gov/gene/2078
